Organism: Homo sapiens
Source: Enrichr library LINCS L1000 Chem Pert Consensus Sigs
Set type: genes differentially expressed after treatment with a drug or compound
Resource: https://maayanlab.cloud/sigcom-lincs/#/Download

Up-regulated or higher (246):
AACS, ABTB2, ACTB, ADI1, AGR2, AKR7A3, ALDH2, ALDOA, ANK2, APBB2, APOD, AQP8, AR, ARFGEF1, ARNT2, ARPC4, ASL, ATG101, AURKB, AZGP1, BAD, BUB1, CA2, CCL19, CCNB1,
CCNE1, CCNF, CD40, CDC20, CDKN2C, CEACAM7, CENPM, CFD, CHEK2, CHMP6, CHN1, CHST2, CILP, CKAP4, CKB, COL6A1, COL6A2, CPE, CPOX, CRISP3, CRISPLD2, CST3, CXCL10, CXCL12, CXCL9,
DDX23, DHCR24, DHCR7, DLD, DLGAP5, DLK1, DPYSL3, DSE, DTX4, DUOX2, EEF1A2, ENPP2, EPHB2, EPHX1, ESPL1, ESRP1, ETFA, ETFB, FABP6, FAM13A, FANCI, FASN, FEN1, FGB, FGFR1,
FGFR2, FGG, FOXA1, FOXF1, FOXM1, FXYD6, FZD2, GALNT7, GCH1, GINS1, GINS2, GMPR, GNA11, GNAS, GNG11, GNMT, GOLM1, GPR18, GREM1, GRWD1, GSTA1, GSTT2, GTSE1, HMBS, HMGB2,
HMGN1, HSPA4, HSPB8, HYOU1, IARS2, IDH2, IDO1, IGFBP5, IL6, IMP3, IMPA2, INAVA, INSIG1, INTS1, IRF8, ISL1, JCHAIN, JPT1, KCNJ16, KIF14, KIF18B, KLK12, KRT18, KRT19, LAP3,
LAT2, LEFTY1, LGALS1, LIF, LMNB1, LMNB2, LTB, LY6E, LYN, LYST, LYZ, MAGEA12, MAGEA3, MAGEA6, MAGEB2, MAMLD1, MARCKS, MB, MBOAT7, MCM10, MCM2, MCM5, MID1IP1, MLXIP, MME,
MMP2, MRPL12, MSH6, MUC2, MUC4, MYBL2, MYCL, NBL1, NCAM1, NDC80, NLRP2, NMU, NQO1, NR4A1, NR4A2, NUP107, OLFM4, OLFML3, PAFAH1B1, PAX5, PBX3, PDE4A, PDGFD, PDGFRL, PDZK1IP1,
PEG3, PGAM1, PIK3CD, PIMREG, PITX1, PKM, PLCL2, PLEKHM1, POLE, PON3, PPIF, PPP3CA, PRDX2, PRKAR2B, PSMC3, PTGER4, PTGES3, PTGIS, RANBP1, RARRES2, RASSF2, RBM3, RBM38, RBM47, RHOBTB3,
RNF130, RTL8C, SC5D, SCGB1D2, SCNN1A, SCUBE2, SERPINF1, SF1, SFRP1, SLC24A3, SLC25A1, SLC27A3, SLC6A8, SMAD1, SNX13, SPTSSA, STC1, SUPT16H, SUV39H1, SVIL, TACC3, TCL1A, TENT4A, TENT5A, TFF3,
TFPI2, TIMELESS, TK1, TMEM109, TMEM131L, TMPRSS11E, TMX4, TNNC2, TRIP13, TUBA3D, UBE2C, UBE2S, UCHL1, UGP2, UGT2B17, USP13, USP15, XAB2, ZCCHC24, ZDHHC13, ZFPM2

Down-regulated or lower (246):
ABCC3, ABCG1, ABCG2, ACP6, ACTA2, ACYP1, ADAM28, AGTR1, AHNAK2, AKR1C2, AKR1C3, AMACR, ANGPT1, ANXA1, APOC1, AQP3, AREG, ARHGDIB, ARHGEF3, ARID5B, ASAP2, ASPN, ATP5IF1, BAMBI, BBX,
BCAT1, BCL11B, BGN, BHLHE41, BICD1, BMI1, BRD2, BTG1, C1QB, C3AR1, C5AR1, CA12, CAMLG, CAVIN2, CCL18, CD163, CD59, CDH6, CDK17, CDKN1A, CDKN1B, CHI3L1, CHL1, CLIC5, CLU,
COBL, COG7, COMMD3, COX7A2, CP, CRIPT, CRY1, CRYAB, CSRP2, CST7, CTSD, CUTA, CXADR, CXCL14, CXCL2, CXCL3, CXCL5, CYBA, CYP1A1, DAAM1, DAPK1, DHRS7, DIPK1A, DLX5, DMD,
DNAJC6, EFNA1, EFNB2, ELMO1, EMP1, EMX2, ENC1, ENPP4, ERG, F2R, F2RL1, FABP4, FABP5, FAM169A, FBXO11, FNBP1L, FRMD4B, FST, FXYD5, GJA1, GOLIM4, GPER1, GPM6B, GPRC5A, GPX2,
GPX3, GRIA2, GRN, GSTA4, HMOX1, HTRA1, ICAM2, ID4, IFI27, IFITM1, IGLL1, IL2RG, ITGA6, ITGB4, ITGBL1, ITM2A, ITPRID2, JAG1, KLF5, KLF9, KLHL24, KRT14, KRT17, KRT23, KRT6A,
LAMA3, LAMC2, LEPR, LIMS1, LOXL2, LRP4, LYPLA1, LZTS3, MAFF, MAOB, MCAM, MCOLN1, MEAF6, MET, METTL5, MFAP3L, MID1, MMP10, MRPS16, MS4A4A, MSR1, MYLK, MYOF, NDRG1, NEDD9,
NFAT5, NOTCH1, NPR3, NPY1R, NR1D2, NRIP3, NTS, OLFML2B, OLR1, OSBPL3, P4HA1, PHACTR1, PIGP, PIK3IP1, PJA2, PLK2, PLPPR4, PNMA2, PPBP, PRKCH, PRKCQ, PRSS21, PTGS2, PTHLH, PTP4A1,
PTPRZ1, PXDC1, RAB14, RABAC1, RAI14, RAP2A, REEP1, RFK, RGS4, RIT1, RNF167, RPS27L, RRAS, RTN1, S100A8, S100P, SAT1, SATB1, SCARB2, SCRG1, SERPINA1, SERPINB1, SERPINB5, SLC14A1, SLC16A1,
SLC16A4, SLC30A1, SLC47A1, SLC6A14, SLPI, SMAD3, SMAD6, SMC1A, SNAP25, SORBS1, SPIN1, SPP1, SRGN, SSR3, ST6GALNAC2, STOM, SYT11, TAC1, TACSTD2, TAPBP, TCTA, TGFBR2, THBS1, TIMM22, TIPRL,
TLR4, TM4SF1, TM4SF4, TMEM47, TNFAIP3, TNFRSF12A, TPGS2, TRAPPC3, TRIM37, TRPS1, TSPAN7, TSPAN8, TXNIP, UPK1B, USP6NL, USP7, VSIG4, WIF1, YPEL5, ZBTB38, ZIC1

Gene list: Fomepizole
